# AKT2_knockdown_44_GSE12291

Organism: Homo sapiens
Source: Enrichr library Kinase Perturbations from GEO
Set type: genes differentially expressed after knockdown, knockout, mutation or overexpression of the named gene
Resource: http://www.ncbi.nlm.nih.gov/geo/

Up-regulated or higher (300):
ACSM3, ACSS3, ACTN4, ACTR3B, ADAM5, ADCK2, ADK, ADSL, AFTPH, AIMP1, AKAP10, ALDH1A1, ALDH1A2, ALDH1L1, ANAPC10, ANAPC5, ANKRD55, ANP32A, AQR, ARHGAP29, ARHGAP4, ARHGEF2, ARHGEF3, ARSA, ASB8,
ASH1L, ATP1B3, AXIN1, BACE2, BCAR3, BCAS3, BCORL1, BLCAP, BLVRB, BORCS6, BPIFA3, BROX, BSG, C1orf53, C2CD3, C7orf25, CABIN1, CACNB2, CACNB4, CBX2, CCDC32, CCDC34, CCDC7, CD300A, CDIPT,
CDK6, CEP57, CERS5, CERS6, CFAP263, CFAP298, CITED2, CLASP2, CLASRP, CNRIP1, COA8, CPB2, CREG1, CTDSPL2, CTNNB1, CTNNBIP1, CUL1, CYB561D2, CYREN, DAZ4, DCUN1D4, DDX17, DEF8, DEFB106A, DENND2C,
DIP2B, DNAI7, DNAJC3, DNER, DPF2, DPF3, DUSP7, DUSP8, DYNC1LI2, DYRK1B, DYRK4, E2F5, EEA1, EFCAB11, EFCAB7, EFHD2, ELMOD3, EMC8, EMID1, EMSY, ERICH1, EXOC3L4, FAF1, FAM76A, FBLN5,
FBXO3, FBXO7, FDFT1, FEM1A, FKBP15, FNDC1, FOSL2, FUCA2, GABRG2, GFPT1, GGNBP2, GLRX3, GLYATL1, GNA12, GNPDA2, GOLPH3, GPD2, GPR27, GRAMD2B, GSDME, GSK3A, GSTA2, GSTK1, GTPBP10, GUCA1C,
GUCA2B, GYPC, H3C6, HAPLN1, HBBP1, HEATR9, HERC3, HKDC1, HMX1, HP1BP3, HYDIN, IFIT3, IFNG, IKBKB, IL13, IL36G, INO80, IPO11, IPO8, IQGAP3, JMY, KDM2A, KLC1, KLHL26, KLHL41,
KRT75, LHFPL3, LMBR1, LMOD3, LOC100507521, LRRC4, LTBP2, MAPK8IP3, MCM2, MCM8, MED31, METTL23, MKLN1, MMP15, MOSPD2, MPI, MPRIP, MRC2, MRPL44, MSRA, MTUS1, MVB12B, MYCN, MYO1D, MYO5B,
NAA20, NAA35, NAIF1, NCDN, NFE2L2, NMI, NPTX2, NR1H4, NR6A1, NRAV, NSMCE2, NUBP1, NUDT10, NUP160, OARD1, OSBP2, OSCP1, P2RX6, PAQR6, PARG, PARN, PAXBP1, PCGF3, PELI1, PEX5,
PGLYRP4, PGM3, PHLDA1, PLAC9, PLBD1, PLEKHA5, PLXNA2, POLR2A, PON1, POU6F2-AS1, PPIL4, PPP2R5C, PPP5C, PRICKLE1, PRKCZ, PSMC3, PSME4, PTPN3, PTPRN2, PYCR3, RALBP1, RANBP1, RASGRF2, RBM47, RBMX,
RGS17, RHOBTB3, RHPN1, RNASE11, RNF10, RNF141, RUNX1T1, SCHIP1, SCN9A, SCUBE3, SEC24D, SELENOS, SEPTIN5, SF1, SGMS2, SGPP2, SH3RF2, SLC16A7, SLC20A2, SLC22A2, SLC29A3, SLC35A4, SLC43A2, SORT1, SOX11,
SOX30, SPAG16, SPIN2A, SSR1, ST3GAL2, ST6GALNAC6, STK4, STX16, SUCLG2, SURF1, SYNM, TAF15, TAP1, TAS2R14, TBC1D31, TCF20, TDP1, TGFBRAP1, THSD4, TKFC, TLN2, TMBIM6, TMEM117, TMEM184B, TMEM225,
TMEM229B, TMEM33, TMSB15B, TMTC4, TOP1, TRIM11, TRPV2, TTC39B, TTLL12, TTN, TUSC1, U2SURP, UBR5, UCMA, ULBP3, USH2A, USP15, UTP6, VSTM4, WDR5, XKR4, YARS1, ZBTB20, ZER1, ZNF324B

Down-regulated or lower (300):
ZCCHC2, SLC35F3, FBXW11, PTDSS2, HNRNPUL2, PTPRK, FAR1, RBM6, TCF7L2, SAMD4A, AGFG2, GABBR1, BTBD9, LOC101927990, TIMM50, NFIA, MBP, USP31, MDGA2, AIFM3, TRIO, PYGB, ST3GAL1, ZCCHC8, CIB4,
ACSS2, SORL1, MEG3, KLF12, AGAP1, HCFC1R1, PCNX1, KAT6B, FGF7, DNAAF10, SRRM4, RBSN, CNTNAP5, DTNA, COL9A3, FIGN, TIPE1, COL20A1, SNAI1, CIMAP1B, LEPROTL1, NCOA1, GCLC, USP13, CERT1,
OSBPL11, CD36, PKD2L1, RER1, RABGAP1L, TRIP10, CYFIP2, WDR11, CPXM2, PACS1, MED23, DET1, CMTM2, PEX13, QTMAN, RAI14, DLGAP1, BCL10, SRRM2, MYO1E, FAR2, LCORL, HROB, HDAC9, STXBP5,
XPNPEP3, RELCH, CHCHD3, RAP2A, CDYL, BLTP3B, EML4, GLT1D1, FBXO38, RPAP2, RBMS3, MINPP1, TRAPPC12, IVD, NEU4, STX3, OTOF, COL11A1, TSSK6, SLAMF9, LHFPL6, DBH, SLC23A2, MYH15, NFATC1,
NLRP3, DVL1, FHOD3, HOXC11, DROSHA, METTL16, ROBO2, UBR2, SPTBN1, ADPRH, TIMP4, PRDM16, ZDHHC11, PKD1, DIP2A, ARHGAP36, TPCN2, SLC36A1, TMEM72, MAK, LTBP1, DPY19L1, OSBPL5, CELF2, KCNQ1,
PPP2R2B, ZNF232, DDX50, KIAA1614, LOC101929719, TRRAP, PRKCA, RAB8B, LINC00899, SLC9B1, IGSF21, C1orf210, FMO2, WIPF3, ADAMTS2, ANKFY1, ZNF333, RFX3, SLC2A14, SEZ6L, TMPRSS12, DAZAP2, ABCA2, SUGCT, ZNF600,
LYPD1, SART3, ITM2A, KIAA1958, STMN2, TJP2, MLIP, MAN2C1, CACNA2D3, KNDC1, FAM81B, SNW1, MMP25, PPP2R2A, INSL3, PDK1, PTPN23, XRN1, VEGFA, MS4A3, GRIP1, RGS14, HMGCS2, PCMTD2, ADCY2,
CPEB4, PRORP, RIIAD1, CASR, SLC25A20, CBL, PLPPR5, KCNJ6, KLHL2, THUMPD3, ACBD5, ZCCHC7, NTN1, TNFRSF19, PLCB1, B3GNT5, BICD1, SRSF11, RAPGEF2, FBXO22, SPARCL1, ADGRL2, AKAP13, DLG3, KCNQ3,
GSTT2, BAG6, PLXDC2, KREMEN1, CNIH4, FRMD3, PPM1A, GNPTAB, PRRX1, ATG2A, FGFBP2, MYL1, PCBP3, RBM26, RUNX1, ALAS2, SOX2-OT, CMTM5, C18orf54, ETV6, GTF3C2, HECTD1, FCHSD2, SLC8A1, NAA15,
DOCK2, TNRC6A, RCOR1, RSPO2, SAFB, FMNL2, PCP2, WASHC5, ITGB4, TTC22, POU2F1, RALGAPB, INVS, DCDC2, POLDIP3, SOX6, GMPS, ZNF449, RBPMS, KIF5A, MRPL35, YOD1, ARMH4, MYNN, AFF3,
CASTOR3P, CYSTM1, ST6GALNAC5, CXXC4, MCM3AP, LINGO2, ZFP41, UBXN4, PTGER3, MSC, IFT20, ATP6V0A4, SLC22A16, C3orf38, SEC62, WDR7, LIMCH1, DCAF7, DYRK3, KIF17, RICTOR, PDE5A, VASH1, ZCCHC24, SUB1,
CNKSR2, KLHL30, CD101, TXNL1, KANK4, ADGRF1, UBE2F, TLL1, THOP1, LMOD2, BICDL2, EIF5A2, IWS1, TIRAP, C20orf141, B3GALT2, SON, IFT74, TOLLIP, MSL2, XCL1, ZNF280B, RNF175, SDR42E1, ROR2

Study: GSE12291
